Organism: Homo sapiens
Source: Enrichr library LINCS L1000 Chem Pert
Set type: genes differentially expressed after treatment with a drug or compound
Resource: https://clue.io/

Up-regulated or higher (38):
ALDH1A3, AMIGO2, APOBEC3B, APOD, CAPG, CEBPD, CHI3L1, CITED2, CMAHP, COL10A1, CYP1B1, CYTIP, DCN, DPP4, FABP4, GAS1, GBP2, IDS, IGF1, KLHL21, LGALS8, LUM, NOTCH2NLA, NPIPB3, PTGIS,
RFX5, RGS2, RORA, SCUBE2, SESN1, SFRP4, SOX4, SPP1, TPSAB1, TPSB2, TRIM13, VAV3, VTCN1

Down-regulated or lower (38):
- LYZ (lysozyme)
- VDAC1 (voltage dependent anion channel 1)
- GNAI1 (G protein subunit alpha i1)
- VAT1 (vesicle amine transport 1)
- SCNN1A (sodium channel epithelial 1 subunit alpha)
- NFKBIA (NFKB inhibitor alpha)
- SHC1 (SHC adaptor protein 1)
- LRRC59 (leucine rich repeat containing 59)
- PHLDA1 (pleckstrin homology like domain family A member 1)
- HMGCS1 (3-hydroxy-3-methylglutaryl-CoA synthase 1)
- LEF1 (lymphoid enhancer binding factor 1)
- ZFP36L2 (ZFP36 like 2 zinc finger CCCH-type)
- EGFR (epidermal growth factor receptor)
- PICALM (phosphatidylinositol binding clathrin assembly protein)
- TSPAN8 (tetraspanin 8)
- SMAGP (small cell adhesion glycoprotein)
- EIF5A (eukaryotic translation initiation factor 5A)
- NPTX2 (neuronal pentraxin 2)
- PPP1R3C (protein phosphatase 1 regulatory subunit 3C)
- ARPC4 (actin related protein 2/3 complex subunit 4)
- ALDH1A1 (aldehyde dehydrogenase 1 family member A1)
- SERPINB5 (serpin family B member 5)
- AMD1 (adenosylmethionine decarboxylase 1)
- ATP1B1 (ATPase Na+/K+ transporting subunit beta 1)
- CCND1 (cyclin D1)
- PSCA (prostate stem cell antigen)
- SLC6A14 (solute carrier family 6 member 14)
- MAT2A (methionine adenosyltransferase 2A)
- HSPA1A (heat shock protein family A (Hsp70) member 1A)
- CXCL5 (C-X-C motif chemokine ligand 5)
- PI3 (peptidase inhibitor 3)
- TMEM97 (transmembrane protein 97)
- RRS1 (regulator of ribosome synthesis 1)
- SRSF1 (serine and arginine rich splicing factor 1)
- CYCS (cytochrome c, somatic)
- F3 (coagulation factor III, tissue factor)
- NCAM1 (neural cell adhesion molecule 1)
- CLTB (clathrin light chain B)

Gene list: LJP006 HS578T 3H-GSK-1059615-3.33
